Esrp2-as experiment 255
Mus musculus, LncRNA2Target, expression changes after lncRNA knockdown or overexpression

Genes that go up (78):
Zfp446 Ypel1 Shcbp1 Morrbid Ca12 Dgkz Fbp1 Ly6d Ncmap Nrarp Eldr Stx5a Lrrc75b Dcaf4 Dact2 S1pr5 Ttll5 Tmprss2 Tgfb3 Ndc80 Nlgn3 Prr15l Rtn4r Lhb Eef2k
Vasn Wfdc3 Kcnh2 Mycn Rgs3 Emb 4833421G17Rik Trf Bambi Cd200 Ip6k3 Capza1 Pla2g7 Unc5cl Hey1 Fxyd3 Aspg Hbp1 Ppp1r1b Lurap1l Rgcc Tgfbi Frs3 Phyh Slc44a3
Cln6 Cdh15 Hid1 Atp6v1b1 Cracr2b BC006965 5430437J10Rik Gm5763 Slc2a9 Paics Tfr2 Gm16044 Crispld2 Rfc4 Fancg Cables1 Sox8 Septin3 Fam43a Wfdc15a Shf Cbr2 Tceal1 Rhov Plppr3
Mxi1 Nfkbie Efna3

Genes that go down (157):
Csf3, Cd14, Nod2, Prrg4, Scin, P2ry2, Eda2r, Ccnd1, Ripk2, Gm12367, Cyp27a1, Il10rb, Ikbke, Tcstv1b, Cldn1, Bcar3, Serpinb9f, Rapgef3, Nfe2l2, Siglecg, Gtse1, Mllt11, Sqor, Dcbld2, Padi2,
Sh2d1b1, Ywhag, Dglucy, Pate14, Mab21l4, Mirt1, Zcchc12, Ccng1, Jam2, Nrg1, Lrp8, Btn1a1, Rap2a, Ak5, Acad11, Il13ra2, Slc38a6, Lratd1, Odaph, Ephx1, Tars1, Adgra1, Riok3, Nog, Blcap,
Pla2g6, Trmt1l, Foxf1, 1810055G02Rik, Arsj, Gm4812, Prl2a1, Gm10941, Rrp12, Nipal1, Ap3m1, Ehd2, Pde2a, S100a9, Serpinb2, Tmem63b, Abcc1, Nucb2, Tecpr1, Il11, Ltf, Myef2l, Itga3, Saa3, Hmgcll1,
Styk1, Ifnar2, Frmd4b, Rnd1, Ccl2, Cnnm4, Atg9b, Ca2, D030025P21Rik, Lsmem1, Ppbp, Sprr1b, Uxs1, Nt5dc1, Inka2, Ptgs2os, Lyrm9, Tbc1d8, Serpinb9d, Abcb1b, Thbd, Pvr, Gpr87, Letm1, Sec24d,
Slc25a24, Apobr, Entpd3, Gcnt1, Nol10, Armc9, C230024C17Rik, Ipo4, Gm12346, Gpr137b, Smad3, Slc4a11, Inpp5d, Cavin2, Eif3b, Cpped1, Nat8l, Slc66a1, Pla2g4a, Edn1, Trim7, Tmprss11e, S100a8, Cxcl16, Ptgs2os2,
Sesn2, Tsku, Cdkn1a, Gm6634, Rhbdl2, Bmper, Slc20a2, Btc, Ivns1abp, S100a7a, Mmp3, Slc44a2, Gm15470, Mmp9, Npr3, Fst, Kat2b-ps, Eaf1, Mcpt8, Mal, Plau, Ppp1r2, Ndst3, Hsd17b7, Dnajc2,
Fam185a, Slc26a9, Il1a, Col8a1, 1700030L20Rik, Plcl2, Dtx4
